Organism: Homo sapiens
Source: Harmonizome dataset CMAP Signatures of Differentially Expressed Genes for Small Molecules
Set type: small molecule perturbation
Association: gene-small molecule associations by differential expression of gene following small molecule perturbation
Measurement: gene expression by microarray

Increased expression (98):
A1CF, ABCC6, ADAP1, AFM, ART1, BRF1, C1S, CACNG5, CALCRL, CCNE2, CCZ1, CHRNA4, CHRNA6, CLTCL1, CNOT4, COMP, CRTAC1, CSPG4, CTBP2, CTNND2, CTSF, CXCR6, DICER1, DNAI4, DUOX2,
EDN3, EEF1D, EPB41, FABP3, FAM30A, FCGR2B, GAN, GRIK3, GUK1, HCRTR1, HEG1, HGF, HS6ST1, IBA57, IGLL3P, IL18R1, IL22RA1, IL33, INSR, KCTD14, KIAA0040, KRT14, MAB21L4, MAK, MED25,
MFAP3L, MMP10, MSX2, MTAP, MTCP1, MTMR7, MYBPC3, MYH3, NEUROD1, NF1, NPR1, NR0B1, NTN3, OR2H2, PCDH17, PDE4DIP, PIP, PLXND1, PSORS1C1, PTGER3, RAD51, RAPGEFL1, RHBG, RIN3, RNF6,
RPL14, RPL35A, SELENOP, SERPINF1, SLC16A3, SLC1A4, SLC22A7, SLC3A1, SRGAP3, SRSF7, ST6GALNAC2, SVEP1, TBXA2R, TCP11L1, THPO, THY1, TP53AIP1, TSKS, VWA5A, ZFP30, ZNF428, ZNF518A, ZNF639

Decreased expression (100):
AAAS, AGPAT4, ANKFY1, ANKZF1, APOBEC3C, ATG16L1, BGLAP, BORA, C11orf68, CATSPERZ, CCNB1, CCP110, CDCA3, CENPA, CENPE, CHM, DBF4B, DEPDC1, EIF2S3, ELP3, ELP6, EMP3, EXOC5, FABP4, FNTB,
GIT1, GNA13, GPR176, GPX2, GTF2H4, H1-0, H2BC12L, H2BC6, H4C3, HJURP, HP1BP3, IFI6, KDM7A, KIF14, KIF23, LIMS2, LSM7, MAPK3, MECR, MITF, MTA2, MXD3, MYL9, NAA80, NDRG4,
NFKBIL1, NPM3, NUS1P3, OSBP2, PACS1, PAIP2B, PAK3, PARPBP, PDCD5, PDE8B, PER3, PIMREG, PLK1, POLM, POLR2F, POLR3K, PSMC3, PSRC1, QSER1, RAB35, RAC3, RNF146, RPL11, RRAGB, SCN10A,
SCN8A, SELENOT, SENP2, SLC35C1, SLC35H1, SNAPC2, SPAG7, SSBP3, STK16, TAF12, TIMM50, TMEM121, TNFSF9, TPX2, TRMT9B, TTC4, UBE2C, USP21, ZBTB6, ZMAT5, ZNF227, ZNF230, ZNF324, ZNF358, ZNF711

Gene set: monobenzone-6713
